Organism: Homo sapiens
Source: Enrichr library LINCS L1000 Chem Pert
Set type: genes differentially expressed after treatment with a drug or compound
Resource: https://clue.io/

Up-regulated or higher (105):
AMACR, LRRFIP1, CRISP3, ASNS, DNAJC12, LOC100272216, RPL39L, CCNG1, PTN, FXYD3, MAN1A1, TOB1, TSC22D1, ATM, ACSM3, GALNT7, DST, SEMA5A, CFD, ID2, CDKN1C, RIPOR2, COMT, STXBP2, DEFA5,
SCPEP1, CPA3, HADHA, DEPTOR, SCGB2A1, SSR4, OPHN1, ALDH6A1, RAC2, RPL36, PAPSS2, JCHAIN, ELF5, ELAPOR1, CST1, KAT6B, PCMTD2, SPATA20, CHI3L1, TPD52L1, CXCL12, WASHC4, RUBCNL, SCNN1A, PDZK1IP1,
PDCD4, C14orf132, ZNF652, SNHG32, MPST, IFITM1, CAMK2N1, XBP1, MLPH, CPD, PRODH, APOD, SYBU, DAB2, NEBL, TFF3, SPDEF, SELENOP, KCNMA1, SRD5A1, FGFR4, UGT2B17, DMAC2L, NPIPB3, PHGDH,
TARBP1, TRIM22, CST4, SELENBP1, GOLPH3L, N4BP2L2, SCGB2A2, GUSBP3, DEFB1, MME, ST6GAL1, PLCB1, TST, AGR2, EIF2S3, LAMP2, HMGCS2, RAB4A, SHANK2, SH3BP5, PLAGL1, NDRG1, NUCB2, SPTSSA, TRIM2,
RPL31, SATB1, PLCB4, ADIRF, TGM2

Down-regulated or lower (73):
- LGALS4 (galectin 4)
- HSPA6 (heat shock protein family A (Hsp70) member 6)
- SDC2 (syndecan 2)
- AEBP1 (AE binding protein 1)
- FABP4 (fatty acid binding protein 4)
- EMP1 (epithelial membrane protein 1)
- SNAP25 (synaptosome associated protein 25)
- COL10A1 (collagen type X alpha 1 chain)
- SERPINE1 (serpin family E member 1)
- LMO4 (LIM domain only 4)
- CANT1 (calcium activated nucleotidase 1)
- EFNB2 (ephrin B2)
- MICAL2 (microtubule associated monooxygenase, calponin and LIM domain containing 2)
- PNP (purine nucleoside phosphorylase)
- PEA15 (proliferation and apoptosis adaptor protein 15)
- THBS1 (thrombospondin 1)
- SET (SET nuclear proto-oncogene)
- VCAN (versican)
- MMD (monocyte to macrophage differentiation associated)
- NT5E (5'-nucleotidase ecto)
- SPP1 (secreted phosphoprotein 1)
- HSPH1 (heat shock protein family H (Hsp110) member 1)
- CDH2 (cadherin 2)
- KCTD12 (potassium channel tetramerization domain containing 12)
- ABCC3 (ATP binding cassette subfamily C member 3)
- ANP32E (acidic nuclear phosphoprotein 32 family member E)
- FBN1 (fibrillin 1)
- INHBA (inhibin subunit beta A)
- CLEC2B (C-type lectin domain family 2 member B)
- GPRC5B (G protein-coupled receptor class C group 5 member B)
- CDC42 (cell division cycle 42)
- IER3 (immediate early response 3)
- TUBA4A (tubulin alpha 4a)
- PRKCD (protein kinase C delta)
- FGFR3 (fibroblast growth factor receptor 3)
- PRMT1 (protein arginine methyltransferase 1)
- MYBL2 (MYB proto-oncogene like 2)
- CXCL5 (C-X-C motif chemokine ligand 5)
- PPBP (pro-platelet basic protein)
- DUSP5 (dual specificity phosphatase 5)
- PLOD2 (procollagen-lysine,2-oxoglutarate 5-dioxygenase 2)
- ATF3 (activating transcription factor 3)
- SLC43A3 (solute carrier family 43 member 3)
- H4C3 (H4 clustered histone 3)
- ETV5 (ETS variant transcription factor 5)
- PMP22 (peripheral myelin protein 22)
- ENC1 (ectodermal-neural cortex 1)
- CKS1B (CDC28 protein kinase regulatory subunit 1B)
- FILIP1L (filamin A interacting protein 1 like)
- IL6ST (interleukin 6 cytokine family signal transducer)
- PRSS2 (serine protease 2)
- GLIPR1 (GLI pathogenesis related 1)
- BMP2 (bone morphogenetic protein 2)
- LYZ (lysozyme)
- EZH2 (enhancer of zeste 2 polycomb repressive complex 2 subunit)
- TNFAIP6 (TNF alpha induced protein 6)
- ID3 (inhibitor of DNA binding 3)
- CDC25A (cell division cycle 25A)
- USP14 (ubiquitin specific peptidase 14)
- EIF5A (eukaryotic translation initiation factor 5A)
- TPM1 (tropomyosin 1)
- UPP1 (uridine phosphorylase 1)
- CYP1B1 (cytochrome P450 family 1 subfamily B member 1)
- DPYSL2 (dihydropyrimidinase like 2)
- GPRC5A (G protein-coupled receptor class C group 5 member A)
- BIRC5 (baculoviral IAP repeat containing 5)
- HOPX (HOP homeobox)
- MGP (matrix Gla protein)
- CXCL8 (C-X-C motif chemokine ligand 8)
- CCL2 (C-C motif chemokine ligand 2)
- CTSE (cathepsin E)
- SLC16A3 (solute carrier family 16 member 3)
- SLC2A3 (solute carrier family 2 member 3)

Gene list: LJP005 SKBR3 24H-dasatinib-10
